# TSPOAP1

Organism: Homo sapiens
Source: Harmonizome dataset CM4AI KOLF21J CRISPRi Gene Perturbation Atlas
Set type: gene perturbation
Association: gene-gene perturbation associations by differential expression of gene A following perturbation of gene B
Measurement: gene expression by RNA-seq

TSPO associated protein 1 (NCBI Entrez Gene Database, 9256)

Increased expression (248):
LILRA6, CXorf65, SH2D6, OR2AG1, TKTL1, LRRC53, MUC5B, CSTL1, RSPO3, TAS2R1, ALPK2, ADGB, UST, TM4SF20, SLC5A1, MS4A4E, ROBO4, SLC46A2, IGFL3, ASPDH, NANOS3, NXPH4, DNASE1L2, CELA3A, OSGIN1,
UBE2U, THRSP, TRPV5, HIC1, FAM9B, RNASE9, KRTAP12-2, HOXB3, RBP4, FXYD2, CD22, NFE2, TMEM52B, ISLR2, RTP4, NMUR2, MROH2B, OR2AJ1, MEIKIN, TRIM42, CX3CR1, S100A3, NCCRP1, CRYGB, TSHZ1,
CLEC14A, APOBEC3A, NOLC1, NFE2L3, COXFA4L3, EIF2S3B, ERVW-1, OPRM1, CAPN9, ALX4, FFAR1, DUSP7, TBC1D3L, TMPRSS3, OR52E4, SLC22A8, ANGPTL8, CCN6, OR9H1, TEKTL1, C1orf232, SRARP, RHEX, EZHIP, DNAAF6,
ODAPH, DYNLT4, TAFA3, DIPK2B, NPIPB8, LRRC71, IL1R2, CCR6, CLEC3A, EDAR, TUBA3E, DMP1, GGT6, REG4, KLF11, FPR2, SYCP2, P2RY2, CD48, PAK2, VCX3A, C7orf57, NR0B1, CLDN22, S100G,
SLC12A3, OR2L2, CCDC93, TACSTD2, MEOX1, OLAH, PIGZ, CD226, PDCD1LG2, MORC1, APOF, ORM2, RWDD2B, CNTF, RAD21L1, CT55, AKR7A3, BMX, CHI3L2, LAMB3, SMYD1, GABRD, GBA3, SERPINB2, LGALS12,
ZNHIT1, DYTN, ANKRD55, ATP2C2, VWA3B, GOLGA6C, HPX, SLC6A13, TREH, CLEC4G, GABRR2, CGB7, DRD1, B4GALNT2, POF1B, IDI2, RAD51AP2, FATE1, GPR61, LRRIQ3, KLF4, NT5C1A, TSPAN32, MEPE, MMP3,
ISX, SLX1A, ADRA1B, EP400, ATP6V0D2, PCDHGA3, SNTN, PIK3R6, KCTD4, GPRC5A, MS4A12, CACNG3, DKK2, AOC1, FOXG1, STOML3, PLA1A, IL37, CD86, CETP, IL18RAP, CSF3R, GTF3A, NACA2, RGCC,
BCL2A1, COL17A1, OR13A1, GSDMA, LRTM2, TBC1D28, SUN3, AQP10, SIAH3, CHRM4, NAT16, UQCC4, DNAJC2, MFAP4, DDTL, MYL7, ILDR2, WFDC1, RHOV, CELA2B, ZNF773, BNC1, LRTM3, GYPB, METTL25B,
FSHR, PCDHA13, AURKB, SPAST, GLIS3, USHBP1, SPIRE1, ADAMTS14, TIGAR, UPF3B, LBP, PQBP1, SAXO6, MDC1, SLC38A2, TUBA8, RIMS2, HS6ST3, MAP2K1, NAT10, UBP1, GON7, ZNF367, NFATC3, ZSCAN12,
PAPLN, USP45, HTRA3, KSR2, CDADC1, CNEP1R1, OMD, CDC25C, COG3, RABEPK, RNF207, RMDN1, POLR2M, IZUMO2, VPS13A, ADO, LSM4, RPRML, CUL2, ZNF701, ITGB5, ABT1, TTC14

Decreased expression (121):
TTC3 TOB1 PDE7B PTGDR TMIGD3 ZNF587B ACSM1 HTR6 PIGN WEE1 DCAF12L1 ZNF365 EBF3 GDA ADAM28 UCHL5 TRPC5OS ERLIN2 SPHK1 CA9 ASNS RAPSN ABCA4 EXOC1 DDX53
EIF2S2 TMEM184B TNFAIP2 GPR26 RPL13 GRK7 ROPN1L SLC4A3 CD200R1 GOLGA6L7 PLA2G12B CLEC4A IFI35 ATP5F1C ENO1 FAM241B PSMB9 GALNTL5 PWWP3B CFP IRF2-DT TYSND1 BARX1 TIMD4 TMPRSS6
CAMK2B CSGALNACT1 SLC52A1 AFAP1L1 CXCL13 VPS16 CBX5 KCTD21 AK6 ITGA3 NSMF TIRAP STRN DPYSL5 COL4A2 RPL3 DYNLL2 AKAP8 JMJD7 DGCR8 JAKMIP3 AGAP5 ZNF738 CPE ITSN2
TMEM168 PDE5A LIMD2 RBM11 AKIRIN2 HGF KANK4 POLD2 KIZ FOXO3B HYDIN RPH3A C5 TMEM200B H2BC13 MRPS10 SOX4 CAPN15 MT1E PADI4 DCST2 SVEP1 DYNC2I1 NCAPD3 LMO7
SDCBP EZR UBE2R2 METTL5 IGFBP5 CBLC TSHZ2 ZNF239 DMTF1 TMEFF1 NME7 KIF20B TMTC3 LETM1 CNKSR3 MIB2 TCEAL2 ZDHHC19 PEA15 ARFGEF2 VDR
